Organism: Homo sapiens
Source: Harmonizome dataset LINCS L1000 CMAP Chemical Perturbation Consensus Signatures
Set type: small molecule perturbation
Association: gene-small molecule associations by differential expression of gene following small molecule perturbation
Measurement: gene expression by L1000 assay

Increased expression (54):
- TGFB3 (transforming growth factor beta 3)
- APOLD1 (apolipoprotein L domain containing 1)
- APLNR (apelin receptor)
- SLC66A3 (solute carrier family 66 member 3)
- CTNND2 (catenin delta 2)
- HIGD1B (HIG1 hypoxia inducible domain family member 1B)
- ITM2A (integral membrane protein 2A)
- SPARCL1 (SPARC like 1)
- PCDH17 (protocadherin 17)
- ZNF423 (zinc finger protein 423)
- FMO1 (flavin containing dimethylaniline monoxygenase 1)
- ANGPTL2 (angiopoietin like 2)
- HCLS1 (hematopoietic cell-specific Lyn substrate 1)
- TMEM176A (transmembrane protein 176A)
- SELP (selectin P)
- DYNLL1 (dynein light chain LC8-type 1)
- CPE (carboxypeptidase E)
- KCNJ8 (potassium inwardly rectifying channel subfamily J member 8)
- TNS1 (tensin 1)
- LSAMP (limbic system associated membrane protein)
- SLCO2B1 (solute carrier organic anion transporter family member 2B1)
- IL33 (interleukin 33)
- VWF (von Willebrand factor)
- ID4 (inhibitor of DNA binding 4)
- MMRN2 (multimerin 2)
- COL6A3 (collagen type VI alpha 3 chain)
- OGN (osteoglycin)
- JAM2 (junctional adhesion molecule 2)
- SLC25A28 (solute carrier family 25 member 28)
- SRPX (sushi repeat containing protein X-linked)
- FNDC4 (fibronectin type III domain containing 4)
- AK5 (adenylate kinase 5)
- CDH5 (cadherin 5)
- PPP1R13B (protein phosphatase 1 regulatory subunit 13B)
- ICAM2 (intercellular adhesion molecule 2)
- COL5A3 (collagen type V alpha 3 chain)
- TIE1 (tyrosine kinase with immunoglobulin like and EGF like domains 1)
- PDE8B (phosphodiesterase 8B)
- NEK9 (NIMA related kinase 9)
- CD84 (CD84 molecule)
- FCGRT (Fc gamma receptor and transporter)
- PTN (pleiotrophin)
- LRRC32 (leucine rich repeat containing 32)
- JCAD (junctional cadherin 5 associated)
- GRK5 (G protein-coupled receptor kinase 5)
- SLC6A1 (solute carrier family 6 member 1)
- PDGFRB (platelet derived growth factor receptor beta)
- RSAD1 (radical S-adenosyl methionine domain containing 1)
- LRIG2 (leucine rich repeats and immunoglobulin like domains 2)
- CHTOP (chromatin target of PRMT1)
- TMEM176B (transmembrane protein 176B)
- NGRN (neugrin, neurite outgrowth associated)
- RBM28 (RNA binding motif protein 28)
- HABP4 (hyaluronan binding protein 4)

Decreased expression (71):
NVL DEGS1 TCHH TXNDC9 ZNF750 SLFN12 GCGR SOX1 DHX32 ZSCAN12 ZNF646 ADAMTS20 SMPDL3B LMO1 IFNA2 ABCA12 DBH LINC02249 RTEL1 RNF32 ST8SIA5 EPHX3 IRAK4 DRD3 WDR26
COL4A5 FOXI1 TLR6 POU6F2 NTN3 PLEKHH3 MMP24 IL12RB1 CST6 FNDC11 PLSCR3 NFE2L3 EPO RAD21L1 IRGC DRC8 TTC21B ACOXL FBXO9 FOLH1B ZNF140 LCE2B SPAM1 SLC25A21 SOX14
FBXO28 CALML5 SEZ6L2 PURG CPA4 FGF8 CCR6 POLH IMPACT ITGB6 PSTPIP1 LBX1 TOX3 FOXD3 SRY ITPR2 SCTR KCNQ3 EDN2 METTL17 DOP1B

Gene list: BRD-K62714735
